Gene set: Carbidopa (monohydrate)_SNU-423
Species: Homo sapiens
Database: Harmonizome dataset Tahoe Therapeutics Tahoe 100M Perturbation Atlas
Description: Carbidopa (monohydrate) perturbation in SNU-423 cell line (Tahoe Therapeutics)
Set type: drug perturbation
Association: gene-drug perturbation associations by differential expression of gene following drug perturbation
Measurement: gene expression by RNA-seq

Increased expression (100):
- SOD2 (superoxide dismutase 2)
- PDE10A (phosphodiesterase 10A)
- GBE1 (1,4-alpha-glucan branching enzyme 1)
- TANC2 (tetratricopeptide repeat, ankyrin repeat and coiled-coil containing 2)
- PLOD2 (procollagen-lysine,2-oxoglutarate 5-dioxygenase 2)
- DLG1 (discs large MAGUK scaffold protein 1)
- KCNMA1 (potassium calcium-activated channel subfamily M alpha 1)
- RNF213 (ring finger protein 213)
- PHLDB2 (pleckstrin homology like domain family B member 2)
- TENT5A (terminal nucleotidyltransferase 5A)
- MMP12 (matrix metallopeptidase 12)
- FNDC3B (fibronectin type III domain containing 3B)
- EDIL3 (EGF like and discoidin domains 3)
- ZMYND8 (zinc finger MYND-type containing 8)
- SDK1 (sidekick cell adhesion molecule 1)
- IFI16 (interferon gamma inducible protein 16)
- IFIT2 (interferon induced protein with tetratricopeptide repeats 2)
- COL8A1 (collagen type VIII alpha 1 chain)
- CADM1 (cell adhesion molecule 1)
- ANKS1B (ankyrin repeat and sterile alpha motif domain containing 1B)
- UBA6 (ubiquitin like modifier activating enzyme 6)
- ABCA1 (ATP binding cassette subfamily A member 1)
- NPEPPS (aminopeptidase puromycin sensitive)
- PARP14 (poly(ADP-ribose) polymerase family member 14)
- UBE2E2 (ubiquitin conjugating enzyme E2 E2)
- ZHX2 (zinc fingers and homeoboxes 2)
- RBMS3 (RNA binding motif single stranded interacting protein 3)
- XRN1 (5'-3' exoribonuclease 1)
- PAG1 (phosphoprotein membrane anchor with glycosphingolipid microdomains 1)
- SPOCK1 (SPARC (osteonectin), cwcv and kazal like domains proteoglycan 1)
- CD2AP (CD2 associated protein)
- DTNA (dystrobrevin alpha)
- KDM5B (lysine demethylase 5B)
- RBFOX1 (RNA binding fox-1 homolog 1)
- PFKFB4 (6-phosphofructo-2-kinase/fructose-2,6-biphosphatase 4)
- SLC38A2 (solute carrier family 38 member 2)
- LRRC7 (leucine rich repeat containing 7)
- NR3C2 (nuclear receptor subfamily 3 group C member 2)
- TRAM2 (translocation associated membrane protein 2)
- NHS (NHS actin remodeling regulator)
- NRIP1 (nuclear receptor interacting protein 1)
- MBD5 (methyl-CpG binding domain protein 5)
- KDM4C (lysine demethylase 4C)
- PRKD3 (protein kinase D3)
- NRP1 (neuropilin 1)
- ESYT2 (extended synaptotagmin 2)
- GBP1 (guanylate binding protein 1)
- ELL2 (elongation factor for RNA polymerase II 2)
- NGLY1 (N-glycanase 1)
- FAM13A (family with sequence similarity 13 member A)
- UBE2O (ubiquitin conjugating enzyme E2 O)
- CDK19 (cyclin dependent kinase 19)
- FBXO32 (F-box protein 32)
- FHIT (fragile histidine triad diadenosine triphosphatase)
- RGS17 (regulator of G protein signaling 17)
- SLC22A4 (solute carrier family 22 member 4)
- CDC27 (cell division cycle 27)
- MAP4K3 (mitogen-activated protein kinase kinase kinase kinase 3)
- CASK (calcium/calmodulin dependent serine protein kinase)
- ATXN1 (ataxin 1)
- DDX60 (DExD/H-box helicase 60)
- ASAP1 (ArfGAP with SH3 domain, ankyrin repeat and PH domain 1)
- ANKRD28 (ankyrin repeat domain 28)
- TDRD7 (tudor domain containing 7)
- ANKIB1 (ankyrin repeat and IBR domain containing 1)
- IL1RAP (interleukin 1 receptor accessory protein)
- RBPJ (recombination signal binding protein for immunoglobulin kappa J region)
- TRIM25 (tripartite motif containing 25)
- RUFY2 (RUN and FYVE domain containing 2)
- FHIP1A (FHF complex subunit HOOK interacting protein 1A)
- MX1 (MX dynamin like GTPase 1)
- ZBTB20 (zinc finger and BTB domain containing 20)
- AGTPBP1 (ATP/GTP binding carboxypeptidase 1)
- SAMD8 (sterile alpha motif domain containing 8)
- AHNAK (AHNAK nucleoprotein)
- RFX7 (regulatory factor X7)
- SUPT3H (SPT3 homolog, SAGA and STAGA complex component)
- EPSTI1 (epithelial stromal interaction 1)
- TSC22D2 (TSC22 domain family member 2)
- DAB2 (DAB adaptor protein 2)
- FOSL1 (FOS like 1, AP-1 transcription factor subunit)
- DHRS3 (dehydrogenase/reductase 3)
- FBXL2 (F-box and leucine rich repeat protein 2)
- CACUL1 (CDK2 associated cullin domain 1)
- PPARD (peroxisome proliferator activated receptor delta)
- IGF2BP3 (insulin like growth factor 2 mRNA binding protein 3)
- HIF1A (hypoxia inducible factor 1 subunit alpha)
- PHF21A (PHD finger protein 21A)
- SP100 (SP100 nuclear body protein)
- PTBP3 (polypyrimidine tract binding protein 3)
- DDX17 (DEAD-box helicase 17)
- OGA (O-GlcNAcase)
- GRIN2A (glutamate ionotropic receptor NMDA type subunit 2A)
- NEK6 (NIMA related kinase 6)
- USP33 (ubiquitin specific peptidase 33)
- TMOD3 (tropomodulin 3)
- CERT1 (ceramide transporter 1)
- RIGI (RNA sensor RIG-I)
- COL7A1 (collagen type VII alpha 1 chain)
- MBNL2 (muscleblind like splicing regulator 2)

Decreased expression (100):
VIM, GAPDH, MYH9, CD44, AKAP12, TMSB10, FTL, MT2A, HSP90AB1, RPS6, FTH1, TPT1, HSP90B1, NPM1, LDHA, SPARC, HLA-B, RPS12, B2M, RPS2, SFTPA2, ICAM1, PTMA, RPL23, EEF2,
ADM, EIF1, ITGB1, SPTBN1, MSN, RPLP2, CALR, ENO1, IER3, RPS24, RPS3, POTEF, RPS8, SPAG9, HSP90AA1, RPS23, RPL37A, RPL11, HLA-A, NAP1L1, RPS4X, STC1, RPL12, FRMD4A, IGFN1,
RPL26, RPL36A, LOC112694756, RACK1, RPLP0, NAMPT, RPL27A, RPLP1, PCBP2, NAV2, TRIO, RPL7, TMSB4X, EEF1A1, ACTG1, RPL19, CTNNB1, PKM, APP, RPL32, HNRNPA2B1, EIF4G2, LAMP2, RPS19, SERINC1,
DCBLD2, RPL5, RPL38, RPL31, STAT1, HLA-E, RPS13, PRRC2C, FN1, UBC, TNIP1, DSTN, RPL37, HNRNPA1, RPS5, NEDD4L, ANXA2, RPL35, MORF4L2, RPL9, EEF1G, RPL7A, ACTN1, HSPA8, CLTC
